# Increased/decreased drug resistance in HAP-1, Pictilisib 500 nM

Organism: Homo sapiens
Source: BioGRID ORCS
Library: CRISPRn (Hundley, 2021) (CRISPRn, knockout, Cas9)
Format: Pool, positive and negative selection
Genes scored: 697
Analysis: Log2 Fold Change (L2FC)
Hit criterion: Score.1 (Log2FC) <= -0.3 AND Score.2 (p-Value) <= 0.01 OR Score.1 (Log2FC) >= 0.3 AND Score.2 (p-Value) <= 0.01
Study: Hundley FV (2021), PMID 33539788

The authors screened for human ubiquitin pathway genes, including 629 E3 ubiquitin ligases and 56 deubiquitinating enzymes (DUBs), whose knockout led to increased resistance to the specified drug (positive log2fc) or increased sensitivity to the drug (negative log2fc).|Biological process: G1/Growth

Hits (16):
- SKP2 (S-phase kinase associated protein 2): Log2FC -0.595
- STUB1 (STIP1 homology and U-box containing protein 1): Log2FC -0.546
- ZBTB2 (zinc finger and BTB domain containing 2): Log2FC -0.538
- DCAF7 (DDB1 and CUL4 associated factor 7): Log2FC -0.527
- PCGF3 (polycomb group ring finger 3): Log2FC -0.476
- TRIM28 (tripartite motif containing 28): Log2FC -0.396
- PCGF5 (polycomb group ring finger 5): Log2FC -0.378
- ZBTB14 (zinc finger and BTB domain containing 14): Log2FC -0.313
- KBTBD2 (kelch repeat and BTB domain containing 2): Log2FC -0.313
- MIB1 (MIB E3 ubiquitin protein ligase 1): Log2FC 0.301
- BIRC6 (baculoviral IAP repeat containing 6): Log2FC 0.306
- PCGF6 (polycomb group ring finger 6): Log2FC 0.333
- UHRF1 (ubiquitin like with PHD and ring finger domains 1): Log2FC 0.34
- RNF7 (ring finger protein 7): Log2FC 0.422
- CUL5 (cullin 5): Log2FC 0.522
- FBXW7 (F-box and WD repeat domain containing 7): Log2FC 0.654

Cells: HAP-1 (Chronic Myelogenous Leukemia Cell Line)
Setup: Drug Exposure, 8 Days, Pictilisib 500 nM
Phenotype: response to chemicals
